Organism: Homo sapiens
Source: BioGRID ORCS
Library: Avana (CRISPRn, knockout, Cas9)
Format: Pool, negative selection
Genes scored: 17670
Analysis: CERES
Hit criterion: Score.2 (FDR) < 0.05
Study: Meyers RM (2017), PMID 29083409

Hits (1633):
TBC1D3C, SFPQ, POLR2L, UTP4, KIF11, EEF2, CDK1, SNRPD1, ALDOA, RPL18, PSMA6, RNGTT, CDCA8, ESPL1, ATP6V1B2, TXNL4A, CHAF1B, NCAPG, FARSB, TRNT1, RPS20, PCNA, PPWD1, PSMB3, SNRNP200,
PRPF19, CDC16, RPL12, PAFAH1B1, POLR3H, YRDC, GINS2, SNRPF, AIRIM, SMU1, CIAO3, PUF60, PSMA1, RUVBL1, DPAGT1, POLE2, BUB3, NIP7, POLR3A, VCP, CLNS1A, SARS1, SF1, RPL23, EIF2S1,
RPS11, SF3A1, PSMD14, RAN, INTS11, RNPC3, POLR3K, NEDD8, DONSON, POLR2C, OSGEP, HNRNPK, TRMT112, RPL11, DDB1, RFC2, PSMD7, MAK16, SBDS, GUK1, SRSF2, RPS16, DDX49, RPL8, SCAP,
LTO1, ATP6V0C, WDR18, PLK1, ALG2, RRM1, RPA1, ETF1, POLR1C, PDCD2, DTYMK, RPP21, NUP43, POLR2J, RPL24, NCBP2, CCT3, GGPS1, AURKB, EIF3CL, KPNB1, COPG1, MASTL, RPL37, ALG11,
WDR82, RBM22, CDC123, TBC1D3H, SNRPE, POLR2E, POLD3, BIRC5, LUC7L3, EMC3, PDCD11, TRRAP, GINS4, DYNLRB1, NARS1, DBR1, PSMC6, VPS25, SMC2, RUVBL2, DDX56, TARS1, CCND1, CENPW, WEE1,
RPL14, TOP2A, SS18L2, COPB1, ANAPC2, NUP133, RRM2, DHX37, NCAPG2, CCNA2, UBTF, EIF3I, RPL4, ATP2A2, YARS1, AARS1, GTF2B, COPA, LETM1, PELP1, BUD31, HNRNPC, RFC3, SNRPA1, FAU,
ELP6, POLR2I, UTP15, DTL, LRR1, BUB1B, NUDT21, RPL9, NELFB, AFG2B, RPL10A, CARS1, PDRG1, DCTN5, ZMAT2, ACTL6A, COPB2, PRPF8, SYS1, SEC13, CDC45, SF3B5, PSMA7, DYNC1H1, COPS6,
INTS9, PSMD6, PFDN2, IARS1, EIF1AD, HAUS5, EIF4A1, INTS3, RPS9, XRN2, EIF3E, DNAJC17, XAB2, RPL27, RPS6, GPN2, RPL32, ATP6V1F, PSMA4, RRN3, SNRPD2, EIF3A, CCT4, XRCC6, TUBB,
NEDD1, NDC80, RABGGTA, CPSF4, LSM2, MCM5, SMC3, CDK9, AHCTF1, DHX8, CDC5L, CTCF, ANAPC11, WDR43, ZNHIT2, GEMIN5, ECD, MTREX, ATP6V1A, NFS1, PSMA5, ARL2, POLR1E, SNRNP25, SDE2,
SRSF7, PSMA3, PSMD13, POLR2A, CNOT3, RPL18A, MTBP, SNAPC5, PSMB4, PRPF38A, POLR3F, GTPBP4, RACK1, ELP1, PSMD4, CDC7, ATP6V1G1, MAD2L2, RPS17, PSMA2, TMED7, RPS29, PRELID1, ORC6, HSPE1,
RPS8, WDR77, RPS13, YJU2, ARMC7, NUP93, NSF, INTS5, PPP4C, RAD51D, ALG1, TAF1C, PHF5A, ELP3, SNRPB, NAA15, RPL26, CDK7, CDC27, IMP4, HAUS1, ANKLE2, SUPT5H, THAP1, GSPT1,
SENP6, PSMG4, CHERP, POLR3B, YARS2, NUP205, TAF6, PRC1, CLTC, PSMB5, CENPK, RPS27A, NUS1, EXOSC8, NVL, SF3B3, PSMB7, THOC7, MED30, GPN1, SAP18, RPS28, RBM25, TIMELESS, UBL5,
DDX55, DHPS, TUBG1, TTI1, SACM1L, PPP1R2, RPS3, TXN, SF3A2, TSR1, GTF2A2, SRP54, NOP2, EXOSC6, RPTOR, WDR5, UBE2M, CDAN1, RPS3A, SUPT6H, DCLRE1B, SAE1, RPAIN, DAD1, DDX10,
TUBGCP5, HARS1, CRCP, TOMM40, PSMD2, GTF3A, SNAPC1, PPP1R8, PPP2CA, RPL7, PSMC3, PRELID3B, RPL3, RPS15A, ELP5, CENPN, PMF1, TOPBP1, DDX41, LONP1, XPO1, EIF5, SSU72, RNPS1, DHDDS,
CKAP5, MIS18A, RRP12, CIAO1, SF3B4, RPL31, U2AF1, TOMM22, TANGO6, TRAPPC4, SRP14, SEH1L, CDIPT, RTCB, RSL24D1, RPS19, GINS1, POLE, RAE1, HYOU1, SRBD1, NMD3, UFD1, NCBP1, RPL19,
PRPF6, BUD23, TCP1, FCF1, RABGGTB, HSPA5, RPL36, NUF2, CSTF1, TRAPPC1, TPX2, MCM7, RPLP2, ZPR1, SMG1, EXOSC4, ILF3, DDX11, IPO9, DUT, MDN1, PRPF38B, MAT2A, RPL17, ATP6V0B,
MYC, CHD4, GNL2, PAF1, HSPA9, NOL6, RPS18, TAMM41, VARS1, URM1, FOXD4, H2BC11, TRIAP1, MMS22L, WDR75, BORA, INCENP, NOP10, TINF2, LSM3, TIMM10, PPA1, SF3B1, SNRPC, TRAPPC3,
CCAR1, SNW1, TSG101, LSM7, PCBP2, PGS1, ACTR1A, RPL23A, EEF1B2, RBBP8, METTL16, RPL35, H3C15, RPL13, HAUS6, UBA2, SBNO1, EMC7, CPSF2, SRSF11, POLR2B, UBR4, PRMT1, NOB1, TONSL,
PWP2, TRAPPC11, NACA, PRPF31, WDR12, MOCS3, BYSL, NUP85, PSMC5, CDC20, CHMP2A, CCDC86, ZBTB11, NAA50, PSMD3, TUBGCP2, RPS24, MVD, POLR1A, BANF1, RPS2, NOL9, ISY1, SAP30BP, CLP1,
PSMB6, JAZF1, PRMT5, CSE1L, CCT5, PFDN6, DDX54, RPN1, WBP11, SRSF3, EIF3G, SNAPC2, PSMB2, PLK4, ELOB, ARIH1, BRIX1, DCTN6, POLR2K, NIFK, SPC24, CDC23, RPL27A, RBM14, NUP160,
POLR1B, SNAPC3, NCAPD3, RRS1, EXOSC5, CIAPIN1, RPP40, TUT1, URB1, WDR55, ARCN1, TBCB, RIOK1, RPA3, SLC39A7, PSMB1, RPL7A, ATP5ME, RACGAP1, POLR2D, VMA22, HDAC3, PSMD11, PIK3C3, AURKA,
CHAF1A, PRPF4, PPP2R1A, DNAJC9, RBBP5, TERF1, CWC22, NOP14, NHLRC2, ISCU, CPSF1, BANP, PSMG2, RNMT, ECT2, PABPN1, GINS3, MBTPS1, CDC42, SETD1A, BRF2, HMGCS1, U2AF2, DCTN2, POLR2G,
RBBP6, CENATAC, MARS1, SNRNP35, ERH, RPS23, MCM2, PTPMT1, RPA2, INTS1, SEC61A1, TAF5, RAD21, ZC3H18, EXOSC10, RSL1D1, RPS12, WDR3, FBL, DMAP1, RBM48, ABCE1, DNM2, MTOR, NCAPH2,
QARS1, RBM17, CHMP6, NOL10, KTI12, GAPDH, ILF2, EIF2B1, RCC1, TBL3, USP8, NOP16, CDT1, PCBP1, COPS3, EIF4A3, RBM19, WDR74, EEF1A1, SUPT16H, EEF1G, MVK, TTC4, OR4F4, SPOUT1,
UPF2, PPP1R7, DYNC1I2, CHORDC1, MRPL21, EMC1, UTP20, KCMF1, NOC4L, RPS25, CEP131, PSMD1, LSM8, RAD51, AP2M1, DDX42, MFAP1, PLRG1, PCF11, TICAM2, SCD, NPLOC4, USP5, CTNNBL1, MIS18BP1,
IMP3, SMARCB1, RPL6, YAP1, EIF2B3, HEATR1, SLU7, POLD1, KARS1, NR2C2AP, XRCC3, SLC7A6OS, RPP14, VPS28, LYRM4, HNRNPU, ST20-MTHFS, RPF2, COPS4, AKIRIN2, DHX33, HNRNPM, TAF7, RPAP1, PTPN23,
DDX51, AFG2A, IPO13, MNAT1, SNU13, RBM8A, TBCA, VIRMA, ARPC4, RFC5, EIF3B, ZNG1B, CYCS, CDC6, CCT8, RPL34, RNF168, SKA3, RAD9A, SRSF1, SUPV3L1, COPS5, NOP58, YKT6, CDCA5,
AFG3L2, WARS1, ZNF830, FNTB, SGO1, EIF3D, DDX23, ACTR6, TNPO3, PSMC2, TRAPPC8, KRR1, DDOST, PMPCA, TOP3A, KIF23, WDR7, IPO11, INTS6, SSRP1, RBM39, IPO7, RBAK-RBAKDN, RPE, RPL37A,
ATF4, DDX47, SNRPD3, HYPK, SREBF1, NOP56, VPS41, ZMAT5, FEN1, TTC27, TELO2, POP5, POP1, SNRPG, RPL5, SHQ1, SPC25, METTL14, CTU2, SNRNP70, TRAIP, RPL15, RPS14, NOP9, RPN2,
DHX15, RBM28, ESF1, TRAPPC5, SRP72, GARS1, NOC3L, PKMYT1, COPE, PRIM1, ACTR2, XRCC5, SEM1, ATP5MF, USPL1, GTF2H4, EXOSC3, PSMD12, CFAP298, PSMG3, HINFP, NUP88, TEDC1, KRI1, NOL8,
IK, PLA2G10, CNN2, EIF4B, PPP1R12A, PFN1, CMTR1, TAF8, SF3B2, RPS5, HNRNPH1, SNRNP27, PKM, UBA3, CIAO2B, ZNHIT3, RPL38, SGF29, COX17, PSMC1, URB2, USP36, NUBP1, MRTO4, MAU2,
TAF2, ANKRD20A2P, RPLP0, PABPC1, OIP5, UTP25, TBCC, SMC4, EIF6, PWP1, NAT10, PRPF3, SASS6, PNKP, EXOSC1, EIF2B2, EP400, TMA16, RTF2, RANGAP1, WDHD1, CHEK1, CCDC174, TICRR, ATP5F1E,
MCM4, ATP1A1, CHMP5, EBNA1BP2, MRPL49, EIF5A, CINP, ATP5F1D, YBX1, YEATS4, PMPCB, SNIP1, BOP1, PAM16, BCAR1, THOC3, CACTIN, NUDC, MED11, LTV1, AQP7, BDP1, PCID2, CUL2, POLD2,
SRP68, UTP23, HAUS3, COPZ1, LSG1, DNAJC11, KAT8, TSPYL5, HSPD1, FMC1-LUC7L2, PAK1IP1, MYO1H, TOMM20, SPDL1, CCT6A, RPS15, PPP6C, GNB1L, LARS1, TTF2, UBE2I, KIF18A, SCFD1, CRNKL1, THOC1,
PPIL4, SLC35B1, SART1, PDAP1, HLA-C, EPRS1, C9orf78, HJURP, LSM6, RFC4, PHB1, AARS2, GMPPB, FBXO5, PYROXD1, MED22, POLA2, CHCHD4, COG3, ACIN1, BCL2L1, TERF2, GOSR2, COPS8, NCAPH,
NELFA, GTF3C6, BRCA2, MRPL43, ALG14, NAE1, SYMPK, MFN2, NSA2, NDOR1, NUTF2, TEN1, TUBB8, TUBA1C, CDC40, KRABD5, PSMG1, DOHH, REV3L, SRFBP1, SKP1, PPP1R11, FARSA, CDC73, BMS1,
NFYC, GEMIN6, CHMP4B, SRRT, IFITM3, KLC2, PES1, NDC1, VPS51, RPLP1, TLN1, EIF2S2, PALB2, TPR, RPSA, PPAN, ZC3H8, COASY, TMSB10, HIRA, EIF3M, TFRC, SART3, MRPL4, KRTAP4-2,
INS, PPP1CB, MARS2, UTP3, MDM2, IFITM2, MMS19, PTPA, XRCC2, SYF2, CTR9, TSEN2, SEC16A, CYB5B, TEAD1, METTL3, MCMBP, ANAPC13, NRDE2, DARS1, GTF3C5, WDR24, SRRM1, POLR3E, RIOK2,
AHCY, CEP192, TPI1, ELAC2, ZNF207, NSMCE1, THG1L, CFDP1, ZNF492, POLR2F, RBMXL1, UTP18, CPSF6, CSNK2B, TUBGCP4, SIN3A, ADRM1, GRWD1, MRPL27, SMC5, MSTO1, HSD17B12, UBE2D3, SPCS3, BCLAF1,
RMI1, INTS7, DAZAP1, GBF1, POLR1F, VPS13D, BRF1, VMP1, CDK2, AP2S1, CUL1, POLR3C, MED6, SNF8, GTF2F2, EIF3F, CTDP1, NAA20, PTBP1, EWSR1, KIN, TBCD, RPP30, CRLS1, EIF1,
ACTR10, INTS4, RGPD6, ARPC3, MRPL34, SPRTN, SMN2, HNRNPL, OSTC, ZCRB1, HARS2, LSM5, MED28, TARDBP, PGD, NOC2L, STX5, CNIH4, RPF1, SRCAP, CDC37, CYS1, VMA12, WDR73, CCT2,
USP7, RHOQ, CEBPZ, PPARGC1B, UBE2N, CFLAR, NUP153, LINC03124, PGAM1, ANAPC1, EIF4G1, ATP6V1D, SPCS2, SON, RMP64, POP7, GTF2E1, ARFRP1, RNF8, PHF12, RFT1, NOP53, GRPEL1, GCN1, PAXBP1,
RNF40, CAPZB, GPX2, NAA35, SDC1, TIPIN, DDX18, NBPF3, CTPS1, RRP1, MED8, CENPH, LIN52, PYM1, NUP107, U2SURP, ANAPC4, SMG5, HAUS4, GMPS, ATL2, VHL, ESS2, DDX21, OR10C1,
FAM86B1, MRPL53, STRIP1, DSN1, ZNF253, RAB18, LENG8, RPL7L1, RBBP4, DIS3, MED17, ANKRD49, TTC1, VPS33A, NOTCH2NLA, SDAD1, JUN, EIF4E, ZBTB35, CPSF3, WDR1, GJA3, EXOSC2, EIF2B5, CRIPTO,
RAD17, TAF1D, LCE1C, CMPK1, SP2, SMNDC1, CCP110, DDX27, DDX24, POLR2H, POLR1H, SPATA31A6, IARS2, SKP2, EARS2, NLE1, RPS27, HMGB1, RRP7A, ZNF574, ATP5F1B, MED18, BRK1, CSTF3, STIMATE-MUSTN1,
HMGCR, PELO, BRD4, GET3, LRRC37A3, CHCHD1, XYLT2, CS, TTK, GRB2, NHP2, NAA25, DDX19A, SRP9, EEF2KMT, TIMM44, EIF2B4, ROMO1, PPA2, UQCRH, ACSL3, ATP6V1H, MEPCE, SNUPN, PSMC4,
UBR5, IFT70A, GTF2H3, MDC1, EFTUD2, INTS14, NSMCE3, PI4KA, KANSL3, TAF1B, DPH3, PTK2, HNRNPR, ERCC2, ZFP69B, KNL1, RPL28, MRGBP, ZNHIT6, RNF4, TSEN54, MED4, DOLPP1, GALP, TEX10,
GTF2A1, XPO5, PFDN1, NXF1, MRPL12, TUBGCP3, SPTLC1, H2BC13, CENPA, IFNLR1, PPY, STX18, CHMP3, SKIC8, SEC61G, ATRIP, TTI2, TADA1, FARS2, NOL12, H2BC3, C19orf25, TMEM258, BCAS2, RTRAF,
DDX6, CWF19L2, CCT7, DNAJC13, ATR, MCM6, ORC1, SRSF6, NPEPPS, ZNF676, PFKFB4, MTRNR2L8, DYNLL1, CXXC1, OR7A10, EXOSC7, DNAJC8, HCRTR1, ZNG1C, PPIL2, FDXR, NUCLEOLIN, NPIPA1, RAC1, RPL41,
SDHD, GPS1, MTPAP, UBIAD1, MRPS23, DHFR, POTEG, MRPS27, STAT5A, SRRM2, DPY19L2, PDCD6, URI1, YY1, RNF20, MCM3AP, MRPL33, HAUS8, ATMIN, PPRC1, STRAP, TP53RK, TADA3, PCYT1A, ANAPC15,
ELP2, ERCC3, SUGP1, PPP1R10, C19orf53, STIL, NDUFAB1, GGTLC2, NELFE, FIP1L1, NRBP1, GTF2H2C, TAF6L, NUP62, SLC7A5, RPL36AL, KRTAP15-1, FAM25G, CBX1, TRMT5, TNNT2, EGLN2, NFYB, COX15, CENPT,
NUP98, MRPS21, DNAJA3, OLFML3, NDUFS5, MZF1, SF3A3, CRAMP1, ANKRD36, ZNF559, H2AX, DPPA3, UBE2L3, NPAT, PSME1, ZNF236, GTF3C3, EXOC3, SDHC, WNK1, OR5K2, ARID1A, SPDYE2, AK6, SRSF10,
PDCD5, GSTT2B, MRPL57, YJU2B, CHCHD2, CRKL, RINT1, EPN3, CHMP7, SNAPC4, GTF2E2, DHX16, EXOC4, CPNE7, JMJD6, STARD7, NELFCD, TOP1, VARS2, CCNH, NOS1AP, AGAP6, AGAP5, MARCKS, VPS54,
MED7, NUP155, TAF10, SMC6, IPPK, DDX39B, ZBTB7A, PREB, GPN3, SRF, ZMYND8, TIMCC, MLST8, RNF123, BRCA1, CYP4F11, NDUFB4, E2F3, SARS2, TPT1, SETDB1, CDK11A, NDUFAF8, ELOA3BP, CABP4,
CSNK1A1, WBP1L, BTBD9, ADAT3, RCL1, SFSWAP, COQ4, DHX9, FBLIM1, AATF, OR7A17, FOXM1, SUPT20H, MTRNR2L1, KRTAP5-7, TMEM184A, GTF2H1, H2BC6, RARS2, BNIP1, UBAP1, PRPF40A, MIS12, SMARCA2, GSDMA,
ATP5F1A, PNPT1, RFWD3, NSMCE2, UQCRFS1, SOD1, OR1J4, NOL11, RUMY2, GFER, AAAS, TMEM240, SOX10, TAF1A, SINHCAF, BARD1, PSTK, AGO1, CYC1, ZNF816-ZNF321P, STON1-GTF2A1L, CCNL1, CYP2A13, LAMTOR4, ARF4,
RIC1, TMEM132A, GFM1, TIMM29, SUPT4H1, CHMP1A, BUB1, KANSL2, CEP43, TOE1, ALG1L1P, RANBP2, CCNB1, NUP214, VPS37A, ZNF24, GPAT2, GNL3, HAMP, C1orf216, KAT5, EFL1, HAPSTR1, ACOT4, TIMM13,
TEAD3, UBC, GTF3C1, KRT10, GPR137, SEC63, WDR33, NOPCHAP1, ADSL, H2AC20, COX5A, IHO1, RTTN, ERVW-1, VRK1, H2BC4, RARS1, TFIP11, POU5F1B, WDR48, WBP1, INTS12, TLX1NB, TXNL4B, KIF20A,
H2BC14, H3-3A, MRPL10, TUBD1, TMEM127, TMED2, MAPRE1, RAD51B, SF3B6, LSM11, ASF1B, GOLGA8N, C3orf38, NDUFA2, LTB4R2, RTF1, C17orf58, SLBP, DCTN3, PPP2R3C, RRP9, PRSS50, OR4K1, DXO, DHX36,
SLC1A5, ACTR8, SLC35B2, NUDT4, TSEN34, MPHOSPH10, RBM42, PHAX, EXOC7, NOM1, TARS2, AHCYL1, PPIE, CCDC144A, PPP1R15B, GSTM4, SPICE1, ZNHIT1, RPAP2, NAF1, EXOC1, PTCD3, OXA1L, PARS2, KDM8,
DNM1L, E2F6, API5, SDHAF2, PEX26, ATP6V1E1, HSCB, PLGLB2, RPL26L1, MST1, CENPF, LRRC37B, NUBP2, VPS18, SMG6, HAX1, SSBP3, RPS21, UPF1, PSMF1, PRAMEF6, TRIT1, ORC4, SLC7A8, EMC2,
ISCA2, GYS1, MRPS11, USH1G, FOXD4L6, TNFRSF8, MEN1, SLC39A5, SUMO2, MRPS34, FAF2, PRAMEF17, MANF, PRAMEF5, LSP1, KCND3, SLC4A5, MRPL45, PC, INTS8, PPP1CA, OTOP1, POC1A, SEPHS2, H2AC8,
GTF3C4, MCL1, GJD4, HNRNPCL1, SPG21, ZNF468, ABCF1, RAC3, PIK3R4, NSUN4, CLSPN, PHB2, TUBE1, BHMT2, USP10, SET, MATN3, PIP5K1A, SCAF4, NAPG, NFATC2IP, MRPS5, MUS81, COG2, ARGLU1,
COX5B, PSMB10, ACD, CEP85, UPF3A, SERF2, DDX19B, PSMD8, ATP6V1C1, ATP6V0D1, MIMS1, ESPN, ZNF692, TEAD4, PIAS1, TPM2, ST13, UTP6, LTBP3, SPDYE1, EPC2, WDR70, EEF1E1, CENPE, BRD8,
CLK2, USP17L5, PCSK9, NDUFB6, SURF6, SLC25A10, SAMD4A, NPM1, CPAMD8, CIB4, PPIL1, SMARCE1, SOCS3, GOLGA8K, TIGD1, COX6C, EIF4G2, HEMK2, DRD5, ORC3, MRPL39, HSPE1-MOB4, COX7C, ZNF335, ARPC5,
USP39, CAMLG, FRG2C, SYNCRIP, BAP1, ZNG1E, KIAA1143, RNF14

Screen: Cell-essential genes in SK-HEP-1
To identify gene hits at an FDR < 0.05, ORCS estimated FDRs for the CERES Avana dataset using customized gold-standard positive and negative sets of genes. The custom positive set included genes essential in at least 90% of cell lines in both the CERES Avana dataset (PMID:29083409) and the 10 lines included in Bertomeu et al. (PMID:29038160). The custom negative set included genes essential in zero cell lines from one of the two datasets and in <=10% of the other dataset.
Cells: SK-HEP-1 (Hepatoma Cell Line)
Setup: Timecourse, 21 Days
Phenotype: cell proliferation
